dapsone-1705
Homo sapiens, Harmonizome dataset CMAP Signatures of Differentially Expressed Genes for Small Molecules

Set type: small molecule perturbation
Association: gene-small molecule associations by differential expression of gene following small molecule perturbation
Measurement: gene expression by microarray

Increased expression (99):
ABCB9, ABHD2, AGPAT3, AKAP9, ALDH1B1, ALDH3B1, ANGEL2, ARID3B, ARL2BP, ARNT, ATAD5, BLTP3B, CD3D, CDC25C, CDK2, CEP152, CEP290, CITED2, COL5A1, DCAF13, DNAJB12, DNMT3A, EDNRA, EEF2KMT, EMC1,
EPOR, ESR1, FAS, FBXO31, FRS2, GGA3, GOLGA2, GSTCD, HAUS5, HIP1, HLA-G, HNRNPUL2, HPS1, ING1, INPP5B, KCNAB1, KHDRBS1, KPNA6, KRAS, LRP6, LYPD1, MAP3K2, MRTFA, MTMR1, NEK1,
NF1, NFYA, NUMA1, PARD6B, PCDHB13, PDK3, PLCD1, PLD3, PLEKHA1, PPM1A, PPP1R7, PPP2R3A, PPP3R1, PPP4R3A, PVT1, RAB35, RAB3GAP1, RAD51B, RANBP3, RNF126P1, RPL23AP32, RPS2, RYR2, SEC24A, SGSM2,
SIM2, SMARCD1, SNCA, SPART, SPTLC2, SRC, SRD5A3, STAT1, STX7, SYT1, TAF4B, TLE1, TPR, TSNAXIP1, UBQLN4, UNC45A, UTP18, VASH2, WLS, WWOX, ZMYM2, ZNF226, ZNF324, ZNF552

Decreased expression (98):
CCNT1, A4GALT, CEP72, USP19, SOX12, MRPL52, LZTS3, ZNF408, LONRF3, SLC16A6, USP27X, RNF122, STIM1, FAM53B, SEMA4A, B4GALNT1, SUV39H1, CRY2, HOXA4, CFD, AGO1, ZBED1, ZNF586, EFHD1, MAP1S,
ALG12, PLEKHA6, KCNF1, QTRT1, TNRC6B, IL1RAPL2, DGCR11, GBP2, KLHL25, PPP1R3C, CALCOCO1, H4C4, ABHD14A, TMPRSS3, SLC2A8, DNAJA4, IDI2-AS1, SOX3, P4HA1, ARHGAP17, CTNNBL1, SCML2, MINDY3, BRPF1, SLC38A12,
MPP3, MSANTD2, PMEL, IPO13, TMEM120B, CNKSR1, MATK, TMEM62, TFAP4, LAMB3, ZNF580, SETD1A, HLA-J, ADCY7, DAPP1, ZNF365, CIC, BLOC1S1, SCN1B, KREMEN2, USB1, RAB3A, PRSS16, DNAH17, IFI35,
UBE2NL, FGD1, SNAPC2, CEP170B, SLC9A2, PIN1, KIFC1, ZNF442, TRAF2, PLA2G3, MGC12488, OAS3, SLC22A14, H2AC8, SLC67A1, H2AC13, RIN1, COPS7B, ACADS, RNF39, XK, VASH1, RIN2
